Organism: Homo sapiens
Source: Enrichr library LINCS L1000 Chem Pert
Set type: genes differentially expressed after treatment with a drug or compound
Resource: https://clue.io/

Up-regulated or higher (107):
- A2M (alpha-2-macroglobulin)
- ABCA8 (ATP binding cassette subfamily A member 8)
- ABCC3 (ATP binding cassette subfamily C member 3)
- ADAMTS5 (ADAM metallopeptidase with thrombospondin type 1 motif 5)
- ADD3 (adducin 3)
- ADIRF (adipogenesis regulatory factor)
- AKR1C3 (aldo-keto reductase family 1 member C3)
- ANGPTL2 (angiopoietin like 2)
- ASMTL (acetylserotonin O-methyltransferase like)
- BBLN (bublin coiled coil protein)
- BEX3 (brain expressed X-linked 3)
- BST2 (bone marrow stromal cell antigen 2)
- BTN3A2 (butyrophilin subfamily 3 member A2)
- BTN3A3 (butyrophilin subfamily 3 member A3)
- CAMLG (calcium modulating ligand)
- CBX7 (chromobox 7)
- CCNG2 (cyclin G2)
- CD58 (CD58 molecule)
- CDH11 (cadherin 11)
- CDKN1C (cyclin dependent kinase inhibitor 1C)
- CEBPD (CCAAT enhancer binding protein delta)
- CFD (complement factor D)
- CFI (complement factor I)
- CHI3L1 (chitinase 3 like 1)
- CHST15 (carbohydrate sulfotransferase 15)
- COL14A1 (collagen type XIV alpha 1 chain)
- COLEC12 (collectin subfamily member 12)
- CPVL (carboxypeptidase vitellogenic like)
- CREG1 (cellular repressor of E1A stimulated genes 1)
- CST3 (cystatin C)
- CTSA (cathepsin A)
- DAB2 (DAB adaptor protein 2)
- DNAJC12 (DnaJ heat shock protein family (Hsp40) member C12)
- DPYD (dihydropyrimidine dehydrogenase)
- DST (dystonin)
- EGFR (epidermal growth factor receptor)
- EPHB2 (EPH receptor B2)
- ETV1 (ETS variant transcription factor 1)
- F13A1 (coagulation factor XIII A chain)
- FAM13A (family with sequence similarity 13 member A)
- FAM8A1 (family with sequence similarity 8 member A1)
- FCGBP (Fc gamma binding protein)
- FOXO4 (forkhead box O4)
- GBP2 (guanylate binding protein 2)
- GLS (glutaminase)
- H2AC6 (H2A clustered histone 6)
- H2BC5 (H2B clustered histone 5)
- HBP1 (HMG-box transcription factor 1)
- HMOX1 (heme oxygenase 1)
- ID2 (inhibitor of DNA binding 2)
- IFI44L (interferon induced protein 44 like)
- IFIT1 (interferon induced protein with tetratricopeptide repeats 1)
- IFITM1 (interferon induced transmembrane protein 1)
- IGBP1 (immunoglobulin binding protein 1)
- IQGAP2 (IQ motif containing GTPase activating protein 2)
- ISCU (iron-sulfur cluster assembly enzyme)
- ISG15 (ISG15 ubiquitin like modifier)
- ITM2A (integral membrane protein 2A)
- LDB2 (LIM domain binding 2)
- LMBRD1 (LMBR1 domain containing 1)
- LY6E (lymphocyte antigen 6 family member E)
- LY96 (lymphocyte antigen 96)
- MAF (MAF bZIP transcription factor)
- MAFB (MAF bZIP transcription factor B)
- MAN2B1 (mannosidase alpha class 2B member 1)
- MXI1 (MAX interactor 1, dimerization protein)
- MYLIP (myosin regulatory light chain interacting protein)
- N4BP2L1 (NEDD4 binding protein 2 like 1)
- NBR1 (NBR1 autophagy cargo receptor)
- NEU1 (neuraminidase 1)
- NQO2 (N-ribosyldihydronicotinamide:quinone dehydrogenase 2)
- NR4A2 (nuclear receptor subfamily 4 group A member 2)
- OLFM4 (olfactomedin 4)
- ORAI3 (ORAI calcium release-activated calcium modulator 3)
- P4HTM (prolyl 4-hydroxylase, transmembrane)
- PAN2 (poly(A) specific ribonuclease subunit PAN2)
- PDGFD (platelet derived growth factor D)
- PDGFRA (platelet derived growth factor receptor alpha)
- PDIA5 (protein disulfide isomerase family A member 5)
- PLPP3 (phospholipid phosphatase 3)
- PLXDC1 (plexin domain containing 1)
- PTGDS (prostaglandin D2 synthase)
- PTN (pleiotrophin)
- QPRT (quinolinate phosphoribosyltransferase)
- RAB9A (RAB9A, member RAS oncogene family)
- RARRES2 (retinoic acid receptor responder 2)
- RNF128 (ring finger protein 128)
- RNF144A (ring finger protein 144A)
- SCGB2A2 (secretoglobin family 2A member 2)
- SELENOP (selenoprotein P)
- SH3YL1 (SH3 and SYLF domain containing 1)
- SLC23A2 (solute carrier family 23 member 2)
- SOX4 (SRY-box transcription factor 4)
- STAB1 (stabilin 1)
- SYT1 (synaptotagmin 1)
- TIMP3 (TIMP metallopeptidase inhibitor 3)
- TLR4 (toll like receptor 4)
- TMT1A (thiol methyltransferase 1A)
- TPP1 (tripeptidyl peptidase 1)
- TRIB2 (tribbles pseudokinase 2)
- UBA7 (ubiquitin like modifier activating enzyme 7)
- VEGFC (vascular endothelial growth factor C)
- VGLL4 (vestigial like family member 4)
- VPS28 (VPS28 subunit of ESCRT-I)
- YPEL5 (yippee like 5)
- ZBTB20 (zinc finger and BTB domain containing 20)
- ZNF91 (zinc finger protein 91)

Down-regulated or lower (71):
- ADM (adrenomedullin)
- AURKA (aurora kinase A)
- CA12 (carbonic anhydrase 12)
- CCL20 (C-C motif chemokine ligand 20)
- CCNA2 (cyclin A2)
- CCND2 (cyclin D2)
- CCNF (cyclin F)
- CDC25A (cell division cycle 25A)
- CDC42 (cell division cycle 42)
- CDC45 (cell division cycle 45)
- CDC6 (cell division cycle 6)
- CDK1 (cyclin dependent kinase 1)
- CDK2 (cyclin dependent kinase 2)
- CENPU (centromere protein U)
- CEP55 (centrosomal protein 55)
- CTPS1 (CTP synthase 1)
- CXCL9 (C-X-C motif chemokine ligand 9)
- DTL (denticleless E3 ubiquitin protein ligase adapter)
- EDN1 (endothelin 1)
- EIF5A (eukaryotic translation initiation factor 5A)
- ELOVL6 (ELOVL fatty acid elongase 6)
- EMG1 (EMG1 N1-specific pseudouridine methyltransferase)
- ENO1 (enolase 1)
- ESPL1 (extra spindle pole bodies like 1, separase)
- EZH2 (enhancer of zeste 2 polycomb repressive complex 2 subunit)
- F3 (coagulation factor III, tissue factor)
- FEN1 (flap structure-specific endonuclease 1)
- FOXM1 (forkhead box M1)
- GADD45B (growth arrest and DNA damage inducible beta)
- GALE (UDP-galactose-4-epimerase)
- GINS1 (GINS complex subunit 1)
- GINS2 (GINS complex subunit 2)
- GPRC5A (G protein-coupled receptor class C group 5 member A)
- JUN (Jun proto-oncogene, AP-1 transcription factor subunit)
- KPNA2 (karyopherin subunit alpha 2)
- MAP7 (microtubule associated protein 7)
- MCM10 (minichromosome maintenance 10 replication initiation factor)
- MELK (maternal embryonic leucine zipper kinase)
- MRTO4 (MRT4 homolog, ribosome maturation factor)
- MSMB (microseminoprotein beta)
- MYBL1 (MYB proto-oncogene like 1)
- MYBL2 (MYB proto-oncogene like 2)
- NCAPG2 (non-SMC condensin II complex subunit G2)
- NEK2 (NIMA related kinase 2)
- NET1 (neuroepithelial cell transforming 1)
- NUP85 (nucleoporin 85)
- PA2G4 (proliferation-associated 2G4)
- PFKFB3 (6-phosphofructo-2-kinase/fructose-2,6-biphosphatase 3)
- PNP (purine nucleoside phosphorylase)
- POLE2 (DNA polymerase epsilon 2, accessory subunit)
- PSMC3IP (PSMC3 interacting protein)
- RAD51 (RAD51 recombinase)
- RAD51AP1 (RAD51 associated protein 1)
- RBM3 (RNA binding motif protein 3)
- RFC2 (replication factor C subunit 2)
- RFC3 (replication factor C subunit 3)
- RRM2 (ribonucleotide reductase regulatory subunit M2)
- SERPINB2 (serpin family B member 2)
- SERPINE1 (serpin family E member 1)
- SFRP1 (secreted frizzled related protein 1)
- SLC7A1 (solute carrier family 7 member 1)
- STMN1 (stathmin 1)
- TK1 (thymidine kinase 1)
- TNFAIP3 (TNF alpha induced protein 3)
- TRIP13 (thyroid hormone receptor interactor 13)
- TUBB2A (tubulin beta 2A class IIa)
- TUBB3 (tubulin beta 3 class III)
- TUBB4B (tubulin beta 4B class IVb)
- TUBG1 (tubulin gamma 1)
- TYMS (thymidylate synthetase)
- ZWINT (ZW10 interacting kinetochore protein)

Gene set: LJP005 HS578T 24H-dasatinib-0.12
